# Temuterkib_NCI-H596

Organism: Homo sapiens
Source: Harmonizome dataset Tahoe Therapeutics Tahoe 100M Perturbation Atlas
Set type: drug perturbation
Association: gene-drug perturbation associations by differential expression of gene following drug perturbation
Measurement: gene expression by RNA-seq

Temuterkib perturbation in NCI-H596 cell line (Tahoe Therapeutics)

Increased expression (64):
- EGFR (epidermal growth factor receptor)
- LMO7 (LIM domain 7)
- CD55 (CD55 molecule (Cromer blood group))
- USP34 (ubiquitin specific peptidase 34)
- TXNRD1 (thioredoxin reductase 1)
- DSCAM (DS cell adhesion molecule)
- PRRC2C (proline rich coiled-coil 2C)
- GOLGB1 (golgin B1)
- EZR (ezrin)
- PGK1 (phosphoglycerate kinase 1)
- CXCL8 (C-X-C motif chemokine ligand 8)
- HMGA2 (high mobility group AT-hook 2)
- PTK2 (protein tyrosine kinase 2)
- CANX (calnexin)
- MYH9 (myosin heavy chain 9)
- B2M (beta-2-microglobulin)
- BPTF (bromodomain PHD finger transcription factor)
- SRPK2 (SRSF protein kinase 2)
- EEF2 (eukaryotic translation elongation factor 2)
- NAP1L1 (nucleosome assembly protein 1 like 1)
- CEP350 (centrosomal protein 350)
- MYCBP2 (MYC binding protein 2)
- HSP90AB1 (heat shock protein 90 alpha family class B member 1)
- FNDC3B (fibronectin type III domain containing 3B)
- RPS16 (ribosomal protein S16)
- VEGFA (vascular endothelial growth factor A)
- ARID1B (AT-rich interaction domain 1B)
- ENO1 (enolase 1)
- CSNK1A1 (casein kinase 1 alpha 1)
- NRG3 (neuregulin 3)
- IGFBP3 (insulin like growth factor binding protein 3)
- ANKRD11 (ankyrin repeat domain 11)
- TMTC2 (transmembrane O-mannosyltransferase targeting cadherins 2)
- CALD1 (caldesmon 1)
- ZC3HAV1 (zinc finger CCCH-type containing, antiviral 1)
- PLEKHA5 (pleckstrin homology domain containing A5)
- HNRNPA2B1 (heterogeneous nuclear ribonucleoprotein A2/B1)
- ACTN4 (actinin alpha 4)
- CCNI (cyclin I)
- HSP90B1 (heat shock protein 90 beta family member 1)
- RTN4 (reticulon 4)
- ARHGEF12 (Rho guanine nucleotide exchange factor 12)
- LDHA (lactate dehydrogenase A)
- PKM (pyruvate kinase M1/2)
- RLF (RLF zinc finger)
- EIF1 (eukaryotic translation initiation factor 1)
- IFIT2 (interferon induced protein with tetratricopeptide repeats 2)
- GOLGA4 (golgin A4)
- RPS3 (ribosomal protein S3)
- PRELID2 (PRELI domain containing 2)
- RPS12 (ribosomal protein S12)
- RPL31 (ribosomal protein L31)
- ERO1A (endoplasmic reticulum oxidoreductase 1 alpha)
- DLG1 (discs large MAGUK scaffold protein 1)
- MYO1E (myosin IE)
- PLOD2 (procollagen-lysine,2-oxoglutarate 5-dioxygenase 2)
- ASH1L (ASH1 like histone lysine methyltransferase)
- NAMPT (nicotinamide phosphoribosyltransferase)
- HNRNPC (heterogeneous nuclear ribonucleoprotein C)
- RUNX1 (RUNX family transcription factor 1)
- ZNF292 (zinc finger protein 292)
- NDRG1 (N-myc downstream regulated 1)
- STC1 (stanniocalcin 1)
- PTPN12 (protein tyrosine phosphatase non-receptor type 12)

Decreased expression (72):
GAPDH, PDE10A, PDE4D, FN1, PSD3, CDH13, RORA, SETD5, TIMP3, TRIO, VIM, EFNA5, NAV2, MT2A, CTNNA1, ROBO1, PTPRM, GPC6, TBC1D22A, PTMA, VCL, RPS19, GBE1, PCBP3, NALF1,
RPL23, TMSB10, RPS25, EXT1, IGF2, PARD3, HSP90AA1, FNDC3A, SEC31A, PITPNC1, ZBTB20, NHSL1, NSMCE2, ATXN1, DST, SMYD3, ESYT2, ANXA2, SERPINE1, ROBO2, TPT1, MAML2, ASPH, IMMP2L, VMP1,
NFAT5, LRRFIP1, POLR2A, ATP2B1, RAD51B, NKD1, RPS27A, ERRFI1, SND1, RPS8, HSPA5, ADAM10, MCL1, CALM1, PABPC1, IGFBP5, WAC, SLC2A3, SEMA3A, UBC, PRKCA, SIPA1L3
